# Butirosin

Organism: Homo sapiens
Source: Enrichr library LINCS L1000 Chem Pert Consensus Sigs
Set type: genes differentially expressed after treatment with a drug or compound
Resource: https://maayanlab.cloud/sigcom-lincs/#/Download

Up-regulated or higher (245):
CDC42, ASRGL1, SPINK4, FLG, YME1L1, CEMIP, AHR, HOXD1, TCEAL2, DUSP3, SRGN, NUP62, HOXB6, ZDHHC6, FCGR2B, NUDC, ST18, FAM171A1, LOX, PLEKHB1, SGK1, GMPR, POLE3, PSMG1, XPNPEP1,
RNH1, ZNF185, TEX261, PSAT1, SPON1, FCGR2A, GUSB, ENPP4, ARID4B, OLR1, IGF1R, CSTF2T, FPR1, EPHB2, P3H2, TFPI2, KIF13B, AP2M1, MS4A4A, GNAQ, LPAR1, GPRC5A, HACD1, ALDH1A2, GTPBP4,
UBE2E1, RAB27A, GATA3, CRELD2, TFEC, CLIC5, PPP1R3C, PLTP, HLA-DQB1, SLC4A4, CFI, TMEM158, MMP7, ARHGDIB, FOLR1, SLPI, NRGN, CDK6, KIF1B, SERPINA1, GTPBP8, ICAM1, ENG, PKM, BAG3,
SNX13, MEIS2, PTP4A2, F3, EPYC, ISOC1, AP1S2, COQ8A, FPR3, RTN4, UCHL1, ATG3, MT1E, CX3CR1, NNMT, MICAL2, PIR, AQP4, TCTN1, ASL, TDO2, BIK, WT1, CDR2L, IFRD2,
STXBP1, QKI, TPSB2, TPSAB1, COL1A2, TMOD1, MCM2, SUMO3, SNX17, EML3, RGS4, SALL1, MTCH1, PLOD2, POLR1C, SOX17, COMT, SFTPD, TNFSF10, HSPA2, CST3, SORBS3, PPP1R8, PTGS1, XBP1,
PLP2, FILIP1L, GAREM1, FCGR2C, EBNA1BP2, DFFB, CAPZA2, LYPD1, TLR4, AOC1, COL1A1, BASP1, SMC1A, C4BPA, AMBP, EMP3, COMMD4, AREG, HSPA14, MAOB, MECOM, RIN2, BCAT1, GJB1, C2CD5,
CP, GUCY1A1, VSIG4, COL6A3, HNRNPM, LCMT2, ICAM2, TOMM34, MYO6, MNDA, DHRS2, CLGN, RAB11A, GBE1, GRIA2, EIF5A, GFAP, PITRM1, DCN, NAT1, CACNA2D2, CSF2RB, ABCC4, DNAJC15, RUVBL1,
PBK, ANPEP, PSMD3, MSLN, NR2F1, MFAP2, KLK6, RBM3, APOC2, COL11A1, SAMSN1, MYRF, MAP7, RTN1, DLC1, TF, RNASE1, PMP22, ZBTB18, PLLP, ALB, PRMT1, ENC1, CCDC92, LTF,
AQP1, PSMC3, MAL, NMT1, HOXB2, BMP7, PLK1, COLEC12, PLXNA2, PTGDS, RAB7A, COL9A2, BEX1, DACH1, POSTN, DYRK4, ITPRID2, EFNB2, TEX10, ODC1, MLF1, MED1, LGR5, LACTB2, TPPP3,
VCAM1, COPS7A, STAM, MS4A6A, FGF1, HSPA8, AMIGO2, CD93, EMX2, ZEB1, WTAP, ANXA4, KIF5B, PTX3, SCAND1, CLIC4, FOXG1, TNS3, ACTL6A, AGTR1

Down-regulated or lower (247):
CKS1B, NOTCH3, MID1, GAD1, MAOA, THYN1, EXOSC4, CHEK1, PRKAG2, MCAM, PRDX2, MAGEA1, SFRP1, PARP4, VDR, UQCR11, ABCB6, KYNU, EPHA3, MAF, PRG2, GSE1, GOLGA3, KRT7, DSP,
BMP2, PCDH8, RPS26, HILPDA, MFAP4, JPT1, FGF9, CXCL13, DGKA, HDGFL3, DDX3Y, MAGEA3, DEFB1, GRINA, GULP1, SERPINE2, TBX3, RHCG, PDHA1, CDH1, PDE6D, FGF13, DTX4, TSPAN13, FOSL2,
SLC39A4, ITGA4, MAGEA12, PRKCB, DHCR7, SST, GABRE, CD36, PTCH1, XCL1, GZMA, POU2AF1, CDKN1A, PDCD4, RUFY2, RPS4Y1, CAV1, ZMYM2, PLIN2, PEBP1, ACAD8, BSG, PAK1, CYTL1, HMOX1,
SEL1L3, ATP6V1D, GHR, AIDA, ATP2A3, LIMA1, LSP1, MT1X, AKR1B10, BID, TIMP2, BTG1, SORL1, NDN, MXRA7, MPO, MAGEA6, BCL11B, CLCA2, NFYB, SELENBP1, SPRR1B, CORO1A, NPDC1, LMO4,
ARMCX3, LDLR, SLC6A8, CYP4B1, ADA, SRPX, HMGB3, PLCB4, CTSC, OGT, SLC6A14, INA, NKG7, STC1, CSAD, CCL5, S100A11, MMP16, TPD52, COCH, RAB38, GZMK, GM2A, STX1A, SLC16A1,
DPT, MAN2A1, SIRT3, FABP4, PHLDA2, EIF1AY, PRKX, GNA11, FKBP11, PAPSS1, UBR5, YPEL5, RREB1, KDM5D, WFDC1, LBH, RGS17, CD8A, HSPB8, POLR1D, CRABP1, SPTSSA, LY6E, NFIB, WWC3,
LPIN1, KLHDC2, HPGD, CKB, COL14A1, ZFC3H1, SSX1, EFHD1, MAP2K6, APOD, KRT6A, TGFA, SC5D, SERPINB4, KANK2, USP9Y, CHPT1, CEP57, SERPINB3, CFD, SYNGR3, DUSP5, NBEA, INSIG1, CPT1A,
EBP, ISCU, NR0B1, TFF3, CEACAM1, PAK6, MKNK2, CREB3L2, ISG15, PROS1, PROM1, CFH, KRT13, PTPN4, INPP4A, AQP3, ACKR3, CASK, FAM110B, MDFIC, OLFM1, GLI2, JCHAIN, SYCP2, MYCBP,
FAM13A, PALLD, GSTM3, GDE1, HLTF, FBLN1, ANK2, CAV2, ALDH1A3, ARG2, MSMO1, NES, NME3, SLC24A3, NCK1, FBXO21, SELENOP, HECTD4, PSPC1, NQO2, REEP5, G0S2, CEACAM5, NAAA, TLE5,
CEMIP2, MATN2, GPX7, GLS, LPCAT4, SSR4, STAT1, IGFBP5, CYCS, CDC25B, COL15A1, ACKR1, ITM2A, PENK, KRT23, RPL36AL, TMEM135, CSTA, KRT15, OPN3, NFATC3, PGF
